# AZD-7648_A-427

Organism: Homo sapiens
Source: Harmonizome dataset Tahoe Therapeutics Tahoe 100M Perturbation Atlas
Set type: drug perturbation
Association: gene-drug perturbation associations by differential expression of gene following drug perturbation
Measurement: gene expression by RNA-seq

AZD-7648 perturbation in A-427 cell line (Tahoe Therapeutics)

Increased expression (100):
HSP90AA1, SCD, HSP90AB1, PDE4D, RPS3, SEMA3A, RPS6, AREG, HSPA8, MKI67, HNRNPA2B1, DCBLD2, DST, HMGA2, RPS12, GOLGB1, ANKRD12, CENPF, RPS2, EIF4G2, RPS8, ANXA1, RPL37A, PCDH7, BRD2,
TAPBP, CNRIP1, EIF2AK1, SRRM2, NPM1, TIPARP, RIMS2, YBX3, RPL26, TPM3, SUPT16H, EIF3A, INTS6, RRM2, SPTBN1, YWHAB, KTN1, LOC102724023, HNRNPH1, CALM1, UBXN4, AKAP12, CCDC88A, SNCA, RPL36,
PRPF40A, RPL13A, GOLGA4, TPR, LMO7, SRRM1, PSMA7, BOD1L1, RPS19, BNIP3L, RACK1, WBP11, SOS1, PRRC2C, MTHFD2, APLP2, KIF5B, RBBP6, TFPI, CAVIN1, BDP1, SMC3, RSRC2, RPS7, MORF4L2,
HADHA, CCSER1, RPL18, SYNE2, PPP3R1, PA2G4, SON, TPI1, TMED9, MARCHF4, HSPD1, TMBIM6, CALM2, RAD50, CYP1B1, SMC1A, RPS17, KLF6, REV3L, SSR3, DSPP, DNAJC5, BNIP3, BRD4, ZSWIM6

Decreased expression (100):
- GAPDH (glyceraldehyde-3-phosphate dehydrogenase)
- VIM (vimentin)
- UBC (ubiquitin C)
- RPS27A (ribosomal protein S27a)
- TMSB10 (thymosin beta 10)
- EEF2 (eukaryotic translation elongation factor 2)
- PCBP2 (poly(rC) binding protein 2)
- RPLP1 (ribosomal protein lateral stalk subunit P1)
- RPS24 (ribosomal protein S24)
- PHLDA1 (pleckstrin homology like domain family A member 1)
- TPT1 (tumor protein, translationally-controlled 1)
- MYL12B (myosin light chain 12B)
- RPL23 (ribosomal protein L23)
- MMP12 (matrix metallopeptidase 12)
- USP34 (ubiquitin specific peptidase 34)
- STARD4 (StAR related lipid transfer domain containing 4)
- SLC2A3 (solute carrier family 2 member 3)
- IGF2BP3 (insulin like growth factor 2 mRNA binding protein 3)
- EGLN1 (egl-9 family hypoxia inducible factor 1)
- KDM3A (lysine demethylase 3A)
- FBXO11 (F-box protein 11)
- POLR2A (RNA polymerase II subunit A)
- VDAC1 (voltage dependent anion channel 1)
- HMGA1 (high mobility group AT-hook 1)
- BIRC6 (baculoviral IAP repeat containing 6)
- MDM2 (MDM2 proto-oncogene)
- MARCHF6 (membrane associated ring-CH-type finger 6)
- NCAPD2 (non-SMC condensin I complex subunit D2)
- MGAT4C (MGAT4 family member C)
- MED13L (mediator complex subunit 13L)
- TMEM123 (transmembrane protein 123)
- S100A6 (S100 calcium binding protein A6)
- TUBA1B (tubulin alpha 1b)
- ZNF207 (zinc finger protein 207)
- SMURF2 (SMAD specific E3 ubiquitin protein ligase 2)
- KHDRBS1 (KH RNA binding domain containing, signal transduction associated 1)
- RPS16 (ribosomal protein S16)
- CEP192 (centrosomal protein 192)
- EIF4A1 (eukaryotic translation initiation factor 4A1)
- RPL36A (ribosomal protein L36a)
- HSP90B1 (heat shock protein 90 beta family member 1)
- ERO1A (endoplasmic reticulum oxidoreductase 1 alpha)
- CDK17 (cyclin dependent kinase 17)
- TMEM131 (transmembrane protein 131)
- ADGRG6 (adhesion G protein-coupled receptor G6)
- XPO1 (exportin 1)
- UAP1 (UDP-N-acetylglucosamine pyrophosphorylase 1)
- LRPPRC (leucine rich pentatricopeptide repeat containing)
- ADAM17 (ADAM metallopeptidase domain 17)
- NDUFV2 (NADH:ubiquinone oxidoreductase core subunit V2)
- ATP5F1B (ATP synthase F1 subunit beta)
- RERE (arginine-glutamic acid dipeptide repeats)
- ACTR2 (actin related protein 2)
- NEK7 (NIMA related kinase 7)
- YES1 (YES proto-oncogene 1, Src family tyrosine kinase)
- TMEM41B (transmembrane protein 41B)
- PGK1 (phosphoglycerate kinase 1)
- RPLP0 (ribosomal protein lateral stalk subunit P0)
- YAP1 (Yes1 associated transcriptional regulator)
- NHSL1 (NHS like 1)
- RPLP2 (ribosomal protein lateral stalk subunit P2)
- SPDYA (speedy/RINGO cell cycle regulator family member A)
- ZFAND3 (zinc finger AN1-type containing 3)
- PABPC1 (poly(A) binding protein cytoplasmic 1)
- GSK3B (glycogen synthase kinase 3 beta)
- CHCHD2 (coiled-coil-helix-coiled-coil-helix domain containing 2)
- TUBA1C (tubulin alpha 1c)
- CNOT2 (CCR4-NOT transcription complex subunit 2)
- RPL15 (ribosomal protein L15)
- SPRED2 (sprouty related EVH1 domain containing 2)
- TFG (trafficking from ER to golgi regulator)
- MON2 (MON2 regulator of endosome-to-Golgi trafficking)
- VMP1 (vacuole membrane protein 1)
- SLC25A36 (solute carrier family 25 member 36)
- TBL1XR1 (TBL1X/Y related 1)
- ANKRD28 (ankyrin repeat domain 28)
- CSNK1A1 (casein kinase 1 alpha 1)
- YEATS2 (YEATS domain containing 2)
- NF1 (neurofibromin 1)
- ARB2A (ARB2 cotranscriptional regulator A)
- RPL27A (ribosomal protein L27a)
- BLTP2 (bridge-like lipid transfer protein family member 2)
- UBE2D2 (ubiquitin conjugating enzyme E2 D2)
- GNB1 (G protein subunit beta 1)
- ARHGAP12 (Rho GTPase activating protein 12)
- PCNP (PEST proteolytic signal containing nuclear protein)
- HELB (DNA helicase B)
- WSB1 (WD repeat and SOCS box containing 1)
- CEP95 (centrosomal protein 95)
- CPOX (coproporphyrinogen oxidase)
- FAU (FAU ubiquitin like and ribosomal protein S30 fusion)
- NUP58 (nucleoporin 58)
- HLA-A (major histocompatibility complex, class I, A)
- ALDH1A1 (aldehyde dehydrogenase 1 family member A1)
- P4HB (prolyl 4-hydroxylase subunit beta)
- SMARCC1 (SWI/SNF related BAF chromatin remodeling complex subunit C1)
- NFAT5 (nuclear factor of activated T cells 5)
- RPS25 (ribosomal protein S25)
- MED13 (mediator complex subunit 13)
- GNAS (GNAS complex locus)
